Organism: Homo sapiens
Source: Harmonizome dataset LINCS L1000 CMAP Signatures of Differentially Expressed Genes for Small Molecules
Set type: small molecule perturbation
Association: gene-small molecule associations by differential expression of gene following small molecule perturbation
Measurement: gene expression by L1000 assay

Increased expression (66):
G6PD AKR1B10 FTH1 PGD SPRR3 FLOT1 CLCN3 STC2 ALDH3A1 HSPA1A NIBAN1 SLC48A1 AKR1C2 SLC7A8 AKR1C1 PIR CYP1A1 CTH ADM BTN3A2 HSPA6 ASNS FOSL1 LOX NR0B1
SLC2A1 PCK2 NRCAM CD163 PPP1R15A 1060P11.3 UCHL1 BRD2 GCLC PLPP3 SERPINH1 ABHD4 TXNL4B EGFR KRT14 SLC7A11 RAD23B NFIL3 DUSP1 PKP1 PERP TXNRD1 HMOX1 SPRR1A TRIB3
ATP2B1 KRT6A KLF4 ME1 KRT13 KRT6B ABCB6 CYP4F11 DDIT3 VEGFA IFRD1 SLC3A2 DDIT4 DNAJB1 NQO2 GCLM

Decreased expression (36):
- TESC (tescalcin)
- FBP1 (fructose-bisphosphatase 1)
- ARHGDIB (Rho GDP dissociation inhibitor beta)
- NR2F1 (nuclear receptor subfamily 2 group F member 1)
- PLAGL1 (PLAG1 like zinc finger 1)
- ADGRF5 (adhesion G protein-coupled receptor F5)
- HEY1 (hes related family bHLH transcription factor with YRPW motif 1)
- SFRP1 (secreted frizzled related protein 1)
- SPINK1 (serine peptidase inhibitor Kazal type 1)
- NAV2 (neuron navigator 2)
- TFRC (transferrin receptor)
- PLS3 (plastin 3)
- LPAR6 (lysophosphatidic acid receptor 6)
- C7 (complement C7)
- VIM (vimentin)
- PDCD4 (programmed cell death 4)
- CTSH (cathepsin H)
- NFIB (nuclear factor I B)
- RAB4A (RAB4A, member RAS oncogene family)
- ACTG2 (actin gamma 2, smooth muscle)
- ALB (albumin)
- PNN (pinin, desmosome associated protein)
- PDZRN3 (PDZ domain containing ring finger 3)
- CNN1 (calponin 1)
- MATN2 (matrilin 2)
- LYZ (lysozyme)
- PDE1A (phosphodiesterase 1A)
- ADAMTS1 (ADAM metallopeptidase with thrombospondin type 1 motif 1)
- RFX5 (regulatory factor X5)
- OGN (osteoglycin)
- RPS11 (ribosomal protein S11)
- TARP (TCR gamma alternate reading frame protein)
- SELENBP1 (selenium binding protein 1)
- MGP (matrix Gla protein)
- GOLGA8A (golgin A8 family member A)
- PTGDS (prostaglandin D2 synthase)

Gene list: BRD-A06929388_-666_MCF7_6.0_h_10.0_um
